# LIN28A (DataSet_03_470)

Organism: Homo sapiens
Source: KnockTF
Method: differential expression after knockdown or knockout of a transcription factor or cofactor; direction is not given

Most changed genes, in the source's order (500):
LIMS3, FPGT-TNNI3K, TMEFF1, CNTF, ZEB2, KCNJ12, ECE2, ENKUR, CARD16, COL6A5, APLNR, ENPP2, GAGE2E, NLRP12, C6orf52, DGKB, KIAA0408, APOL3, OR8G1, DISC1, KCNJ18, PPIAL4C, STON1-GTF2A1L, PRR4, ANXA8,
ATP8B4, HIGD1B, C11orf21, SYT14, HSFX2, CATSPER2, SSX4B, STK31, CUZD1, SPACA5, POPDC3, FRG2C, SH3GL3, ZBP1, MAP1LC3C, CNNM1, OTUD6A, GGTLC1, CH25H, SEC14L4, TRIM6-TRIM34, HSD17B13, MOV10L1, INSL4, ADAMTS2,
RCAN2, SLC1A3, IGFL1, ERP27, CD27, GBP5, ZDBF2, TLR7, SLC24A5, SLC13A1, RETNLB, PSG4, TRIM49, TDRD9, HK3, ADCY10, RAB41, TUBAL3, PLA2G10, HVCN1, ZNF655, SLC5A11, PYHIN1, GNG4, ASB15,
PRAMEF6, EBI3, HOXC12, TNFRSF19, CT47A6, SCT, SELE, SLC4A10, COL22A1, DPY19L2, CSMD3, ZSCAN10, LY75, ICAM4, DDX43, INHBA, GNA15, RTP4, CDC20B, RHCG, LCN2, HTR2B, ZNF257, CAPN6, MYCN,
RAI2, HOXD11, CMPK2, JAKMIP1, PTGER2, IFNB1, FAT4, KCNJ15, RPS6KA3, FLI1, MTTP, TREH, PLCL1, SLC34A2, OR1J1, SLC17A8, DEFB126, RSAD2, F2R, CHI3L2, MUSK, OR56B1, ANXA8L1, IFIT2, CALHM2,
NOS1, IL20, TMPRSS5, CACNA2D3, GDA, UQCRHL, CMTM2, CYTH4, HNF4A, LAMA4, HKDC1, CNBD1, GPR82, NKAIN4, MMD2, SOX3, KRT17, TMEM72, SELL, IFIT3, UNC5D, PDZD9, CHGA, ARHGAP15, OR10S1,
NINJ2, HTR3E, DMP1, SLC10A4, PCDH18, TREML2, IFITM3, CYP3A4, OGN, IGFALS, L1TD1, ERAS, NID1, NAV2, ALPI, KRT84, WEE2, TRPC4, TXNDC2, CHAT, EPHX3, CA3, TEKT2, CD6, APOL1,
ZNF705A, EPS8L3, SULT1C2, CCL5, CP, SYT4, MESP2, RAMP2, APOBEC3H, GBP4, TMEM176B, KCNH4, FOXJ1, KRT5, BGLAP, CNGB1, SPACA5B, KLK11, AQP8, OR52N1, ALLC, PLD5, PSG3, GJB1, ATP4A,
CACNA1A, LIMS2, SPI1, CD1D, NPFF, MYOZ1, SLC14A2, TCF4, TAL1, OR2B6, CALN1, PSG6, ATP2B2, FOXD4L3, AKNAD1, KRTAP5-8, VIPR2, VANGL2, KLHDC7B, CCDC83, ARHGAP28, CXCL3, GPR32, PAPOLB, PLAC8,
S100A7, HSPB2, TRIML2, CACNA2D4, SCN3A, KCNE2, PPIAL4F, LIPE, IL31RA, ZMYND12, BMPR1B, KCNB2, BICC1, SCN3B, CALB2, PPIAL4G, CYYR1, CYTL1, LRRC4C, RCN3, B3GALT1, MMP9, CD34, CD300A, MIP,
MYO3B, HPD, CDH18, HLX, IQCF6, USP50, ARSH, GABRB2, CAMKV, MSH4, TRIM71, SHC4, IL7R, TLE4, ROPN1B, CLDN19, PCDH19, FBXW10, TDRD12, CALCR, IFI44L, ABLIM2, RHOU, CUBN, KCNK3,
HHIP, GPR61, EMX1, ZNF534, RGS7BP, DCAF4L2, MAMLD1, CTSW, UBA7, IL15, CXCL5, RAET1L, PLB1, CHP2, SUMO4, GCNT3, AZU1, IGFBP7, TRIM22, KLF17, GAD2, EDNRB, ALOX15B, PGLYRP4, IL32,
ARGFX, KRTAP3-1, SHE, TGM5, IGF1, ADCYAP1, FCGR3B, OASL, C10orf53, XAF1, OR1F1, CMTM3, DMGDH, MBL2, SORCS3, ANKS6, IL24, GCNT7, BTK, NEK3, TPSD1, RASSF10, PNLIPRP2, GIPC3, GSDMA,
DCLK1, FAM167B, ABCB1, ACTC1, OLIG2, BTBD16, GLOD5, CXCL1, SORCS2, ZNF843, OSR1, KRT4, EVI2A, SCRT1, LIF, C11orf91, PLSCR2, LIN28A, OR2A1, OVCH2, HCST, APOA1, HRH4, PXDNL, MAP3K15,
SORCS1, ADCY2, PURG, LGALS3BP, TP53TG3B, GBP1, CHRNA9, MUC13, AK5, ZNF280B, CT47A1, SLC6A15, PROK1, SFTPD, SLCO5A1, C1QTNF9, FSCN3, KRT6B, SRPX2, DNAJB8, GDPD4, PLA2G2F, GRM8, ITIH3, CHRM5,
FAM89A, RGS22, NDP, LGALS12, TMED6, FAM9B, CD79A, CPO, GOLGA6L1, PRAMEF2, PRAMEF11, SLC5A4, MEST, TBX4, GPX1, ZNF804A, ACTBL2, SLC16A12, NPBWR1, CCL4L2, FABP7, ABCA6, CYP7B1, TAS2R3, PXT1,
CKM, LRRC10B, SCEL, KNG1, COL9A1, SPOCK1, GALNTL6, KCTD19, PCDH15, DIRAS2, HCLS1, IFIT1, GFAP, TEKT4, DIO1, IFIT1B, GSDMC, FGF8, COL4A2, C9orf50, CLRN1, BATF2, SPATA4, RAPSN, CNTN1,
AMBP, OXER1, TAPBPL, PCSK9, ME1, SLA2, TNFAIP3, CAPSL, HYDIN, TMEM212, IZUMO4, SLC38A11, ANKRD2, ROR1, ANGPTL6, STMN4, CCDC141, FAM25C, EIF4EBP3, TRIM67, CFHR5, DAPP1, SDS, HERC5, TMEM200B,
C12orf42, ANKRD33B, ZMAT1, FCGR3A, CLDN16, ARNT2, HSD17B2, LGALS4, TMEM31, EGR2, MAF, PRRT4, GRIA4, ZMAT4, MEFV, RNF151, LGALS9, ACSL6, GPR45, ATP1A4, CYTIP, CDK15, ELOVL2, DSPP, CDH23,
CIMAP1B, TRPV5, JPH4, DGKG, PKDREJ, ASCL1, SLC15A3, TMC1, CLCNKB, DIO3, ISG15, KRT83, HSFX1, SERPINF2, ZNF80, KCNA6, ATP8B2, MYOZ3, IGF2BP1, TBR1, KCNJ3, CD37, FABP3, TSHR, LHFPL4
